BRD-K42489623_-666_MCF7_6.0_h_10.0_um
Homo sapiens, Harmonizome dataset LINCS L1000 CMAP Signatures of Differentially Expressed Genes for Small Molecules

Set type: small molecule perturbation
Association: gene-small molecule associations by differential expression of gene following small molecule perturbation
Measurement: gene expression by L1000 assay

Increased expression (74):
CA2 ABCC1 AKR1C1 GPC1 PGD ADM FOSL1 SLC6A8 TRIM16 GCLM HPCAL1 JMJD6 SLC52A2 ABCB6 CA12 HEATR1 CYP4F11 FZD7 SLC48A1 HMOX1 CBR3 GCLC AKR1C2 PIR AKR1B10
NR0B1 PLAC8 OPN3 DKK1 SLC16A3 AKR1B1 SRC CDKN2A CD40 CTSB MAP1B SIK1 DNAJB1 HSPA6 RGS2 ABHD4 NPTX2 GPX3 ABCG2 ABCC3 TKT P3H2 1060P11.3 PHLDA2 GPX2
ME1 CYP4F3 EPHX1 NQO1 SLC7A11 G6PD NOL3 ENO2 UCHL1 LDOC1 TXNRD1 ATP6V1D BLVRB IRS2 HSPA1A ALDH3A1 DUSP5 FTH1 KYNU CXCL8 ALDH3A2 TSKU MUC5B NRG1

Decreased expression (49):
- ADD3 (adducin 3)
- APBB2 (amyloid beta precursor protein binding family B member 2)
- CARMIL1 (capping protein regulator and myosin 1 linker 1)
- CCNE2 (cyclin E2)
- CFB (complement factor B)
- CFH (complement factor H)
- CHN2 (chimerin 2)
- CILP (cartilage intermediate layer protein)
- CMAHP (cytidine monophospho-N-acetylneuraminic acid hydroxylase, pseudogene)
- COL3A1 (collagen type III alpha 1 chain)
- CPD (carboxypeptidase D)
- DAB2 (DAB adaptor protein 2)
- DCN (decorin)
- DLC1 (DLC1 Rho GTPase activating protein)
- EIF5A (eukaryotic translation initiation factor 5A)
- ENPP2 (ectonucleotide pyrophosphatase/phosphodiesterase 2)
- FAP (fibroblast activation protein alpha)
- GUCY1A1 (guanylate cyclase 1 soluble subunit alpha 1)
- HOXA5 (homeobox A5)
- IGF1 (insulin like growth factor 1)
- IL1R1 (interleukin 1 receptor type 1)
- LAMP5 (lysosome associated membrane protein 5)
- LRRC17 (leucine rich repeat containing 17)
- LTBP1 (latent transforming growth factor beta binding protein 1)
- MAP7 (microtubule associated protein 7)
- MARCKS (myristoylated alanine rich protein kinase C substrate)
- MEIS1 (Meis homeobox 1)
- NMI (N-myc and STAT interactor)
- PCOLCE (procollagen C-endopeptidase enhancer)
- PROM1 (prominin 1)
- PSPH (phosphoserine phosphatase)
- RND3 (Rho family GTPase 3)
- ROBO1 (roundabout guidance receptor 1)
- SCGB2A1 (secretoglobin family 2A member 1)
- SEMA3C (semaphorin 3C)
- SEMA5A (semaphorin 5A)
- SFRP4 (secreted frizzled related protein 4)
- SLC39A6 (solute carrier family 39 member 6)
- STMN1 (stathmin 1)
- SYT1 (synaptotagmin 1)
- TACSTD2 (tumor associated calcium signal transducer 2)
- TARP (TCR gamma alternate reading frame protein)
- THBS2 (thrombospondin 2)
- TIMP1 (TIMP metallopeptidase inhibitor 1)
- TNFSF10 (TNF superfamily member 10)
- TXNDC9 (thioredoxin domain containing 9)
- TXNIP (thioredoxin interacting protein)
- VDAC1 (voltage dependent anion channel 1)
- ZIC1 (Zic family zinc finger 1)
